Organism: Homo sapiens
Source: Harmonizome dataset LINCS L1000 CMAP CRISPR Knockout Consensus Signatures
Set type: gene perturbation
Association: gene-gene associations by differential expression of gene A following perturbation of gene B
Measurement: gene expression by L1000 assay

Increased expression (249):
BACE2 LAPTM4B SFRP4 SFRP1 WT1 SCG5 HES1 MMP1 CHI3L1 SORL1 ARID4A HERC6 TNFSF10 MX1 IFI44L IFI44 JCHAIN HOXC6 S100A8 IFITM1 IFI27 IFIT1 EPHB2 RSAD2 IFIT3
BST2 ARID4B CASP10 GAS1 CCL5 DPYSL3 ADO PXDN IFI6 MX2 MMP10 C3 NLGN4X OAS2 PLXNC1 TRIM22 KIAA0753 IFI30 CHIC2 CD44 UBR7 PARP2 CXCL10 DDX60 TNFSF4
CASP1 GLIPR1 CXCL8 CFI CCN2 CXCL11 FCGR2A KLK10 GALNT3 RAP1GAP2 SGCB COL14A1 C1R ADD3 QPRT SSBP2 GSPT2 SERPINE2 XAF1 PLAT MTF2 TMED5 MSLN PLAU PLA2G2A
SLC30A1 MS4A3 GCH1 RFX5 TSPAN5 MXRA5 TMX4 SRGN RTCA PDGFRA LMO2 MELK TARP TRIB2 PLSCR1 NSG1 REG1A RTP4 PRG2 MAGEA3 FZD6 IL7R LPXN STAT1 LGR5
CTSS IGFBP2 GMPR TRIM14 ISOC1 PGM1 LCN2 RIGI ALDH7A1 OAS3 IL16 CDK5R1 STK17A TLE4 LEPROTL1 SESN1 HERC5 GBP1 ALOX5AP CDC42EP3 PBX3 GAL PNMA8A LY75 IDH1
PDZK1IP1 LY96 MTR BTG2 PTGER4 CCNG1 ATF5 RGS16 DUOX2 THBS2 GREB1 ALDH3B2 SPON2 DLK1 SCPEP1 RNF144A ABCC4 VCAM1 TRANK1 RESF1 G0S2 PPBP TAGLN FAM171A1 LINC00623
ISG15 PANX1 CDC7 SOCS1 IL32 DYNLT1 S100A11 MYB RRS1 LY6E CLC SCGB2A1 CRISP3 AEBP1 PAPSS1 PLAAT4 LAMC1 REG3A MCAM CNOT4 FBXO11 SQOR SLC35D1 ID4 BEX4
RNF24 CALB1 APOL1 PLBD1 PRDX2 BCL10 DUSP4 IMPA1 IGF1 TIMM9 NXF3 VCAN DHRS2 ITK TOB1 GUCY2C NCF4 CD74 FASTKD5 FCGR3B XPO7 LPIN1 SNAI2 FSD1 GALNT2
MICB ZFP36L2 TRAF3IP2 CADM1 GAS7 IFI16 SYNPO P3H2 ITGAM LGALS1 GIMAP6 PPA2 PLTP BICD1 ARAP3 SCGB1D2 PTPRC LIMA1 ITGB2 RDH11 SGK1 MT1H OSBPL3 RBFOX2 IKBKE
CSF2RB CXCR4 JPT1 CLNS1A NFIB HBD MRPS28 REG1B IL6 OASL COL1A1 DSG2 HOXA10 ME2 PRPF4 S100A9 FBXL7 MAMLD1 LIPG GABRP DUSP11 ENC1 CCND2 CCN5

Decreased expression (249):
EPHA3, HPGD, SPP1, SFN, AKR1C3, TSPAN6, AKR1C2, FGF13, ST3GAL5, PEX11A, CES1, AKR1C1, COCH, DKK1, AQP3, GNAI1, CD36, IGF2BP2, POLR2D, GLUL, STC2, PAPSS2, NEBL, PENK, RGCC,
P4HTM, ABCC3, HSPA2, WIF1, C5, S100P, TBC1D9, SPINK5, PID1, SRC, HSPB8, NELL2, SPINT2, GPRC5A, STK39, MARCKS, CREB1, ASPH, CEACAM6, PLPP3, LMO3, PCK1, SYBU, SLC1A1, DSP,
GPX4, ZNF91, CFD, ATP1A2, SAT1, ST6GALNAC2, ALDH1A1, SORBS1, PCOLCE2, CCND1, INPP4B, SLC38A1, PPFIBP2, PPP1R3C, HEY1, ERBB3, TUBB2A, FHL1, CAV2, F3, TFPI, TIMP4, WFDC1, FRZB, CIAO3,
AGR2, COBL, SORBS2, AKR1B10, SYT17, TNS3, PPARG, SNX11, SLC1A3, REEP1, PLCB1, CD83, TSPAN1, GAD1, DIO2, SERPINB8, IGFBP1, CRYM, MZT2A, PCP4, ITGB4, TPD52L1, CLDN4, ITIH2, PEG10,
PON3, ATP2B1, LCP1, H1-10, KRT5, GPM6A, CEMIP, CP, SCRN1, S100A2, AP2M1, CDH1, MCTP1, TLR4, SLC17A5, DNASE1L3, SH3GLB2, LIMCH1, SERPINA3, COL2A1, TOM1L1, ABCA3, GPC3, PCYOX1, CHKB,
COBLL1, IL17RB, NTS, GSAP, P2RX4, ANO3, VIPR1, TGFBI, CYB5A, SHTN1, ACTC1, CIT, SPOCK1, LPAR1, CD9, ADIRF, PHLDA1, ABHD2, KRT16, ABHD6, APOH, TTC39A, H2BC12, FZD5, PIN1,
PDE3B, SYT1, H1-2, TMEM45A, FGL1, CCK, SLC27A2, ACKR3, CYP24A1, SLC6A8, MAN1A1, TIMP3, S100A7, MCM5, KLF4, USP6NL, TSPAN7, PXDC1, KDELR3, ANG, RNF128, SLC26A3, FBN2, AOPEP, BSG,
GLTP, GPD1L, EPB41L3, BCAS1, ENO2, PLD3, FOSB, CHI3L2, GPM6B, EPAS1, RGS4, C14orf132, MYO5C, TP53, ODAM, FTH1, SPRR1B, TRMT2B, LSR, PRPS1, IQCK, NEDD9, LILRA4, CHMP4A, ENTPD3,
FOXF1, MGLL, ZNF589, LDB2, CDO1, KCNE4, TUBA1A, ME1, RFC5, KRT1, R3HDM4, PRB3, NUTF2, DCLK1, MED13, PPP1R15A, ARPP19, GPNMB, CXADR, CST4, CRIP1, FASN, APOLD1, TGFA, ZNF652,
AHSG, ATP5MC2, ALDH3A2, ALDH5A1, CD84, COL21A1, CDC45, ABCC2, MPZL2, SLC25A1, GREM2, BPHL, SPRR3, EGFR, LGALS2, NEFM, SORBS3, ASPSCR1, NADK, P2RY14, DKK4, KRT6A, IL6ST, NUDT1

Gene list: SMC1A
structural maintenance of chromosomes 1A. Proper cohesion of sister chromatids is a prerequisite for the correct segregation of chromosomes during cell division. The cohesin multiprotein complex is required for sister chromatid cohesion. This complex is composed partly of two structural maintenance of chromosomes (SMC) proteins, SMC3 and either SMC1B or the protein encoded by this gene. Most of the cohesin complexes dissociate from the chromosomes before mitosis, although those complexes at the kinetochore remain. Therefore, the encoded protein is thought to be an important part of functional kinetochores. In addition, this protein interacts with BRCA1 and is phosphorylated by ATM, indicating a potential role for this protein in DNA repair. This gene, which belongs to the SMC gene family, is located in an area of the X-chromosome that escapes X inactivation. Mutations in this gene result in Cornelia de Lange syndrome. Alternative splicing results in multiple transcript variants encoding different isoforms. [provided by RefSeq, Jul 2013] (NCBI Entrez Gene Database, 8243)
Link: https://ncbi.nlm.nih.gov/gene/8243
